Organism: Homo sapiens
Source: Enrichr library LINCS L1000 Chem Pert
Set type: genes differentially expressed after treatment with a drug or compound
Resource: https://clue.io/

Up-regulated or higher (122):
- C5 (complement C5)
- ZYX (zyxin)
- KDELR2 (KDEL endoplasmic reticulum protein retention receptor 2)
- DHRS3 (dehydrogenase/reductase 3)
- ATF1 (activating transcription factor 1)
- CAPN9 (calpain 9)
- RPS5 (ribosomal protein S5)
- P4HA2 (prolyl 4-hydroxylase subunit alpha 2)
- CNMD (chondromodulin)
- CLN5 (CLN5 lysosomal BMP synthase)
- TRIM13 (tripartite motif containing 13)
- AKR1C2 (aldo-keto reductase family 1 member C2)
- KIAA0319L (KIAA0319 like)
- BRIX1 (biogenesis of ribosomes BRX1)
- FZD9 (frizzled class receptor 9)
- DMRT1 (doublesex and mab-3 related transcription factor 1)
- GCFC2 (GC-rich sequence DNA-binding factor 2)
- ITGBL1 (integrin subunit beta like 1)
- TP53 (tumor protein p53)
- CEBPD (CCAAT enhancer binding protein delta)
- PSMC6 (proteasome 26S subunit, ATPase 6)
- DMPK (DM1 protein kinase)
- LINC03124 (long independently transcribed non-coding RNA 3124)
- BNC1 (basonuclin zinc finger protein 1)
- EI24 (EI24 autophagy associated transmembrane protein)
- AKT1 (AKT serine/threonine kinase 1)
- DIPK2B (divergent protein kinase domain 2B)
- CYP2E1 (cytochrome P450 family 2 subfamily E member 1)
- CRY2 (cryptochrome circadian regulator 2)
- GPR39 (G protein-coupled receptor 39)
- KCTD7 (potassium channel tetramerization domain containing 7)
- ESD (esterase D)
- EIF1AX (eukaryotic translation initiation factor 1A X-linked)
- DCAF6 (DDB1 and CUL4 associated factor 6)
- BHLHE40 (basic helix-loop-helix family member e40)
- EIF5A (eukaryotic translation initiation factor 5A)
- COL19A1 (collagen type XIX alpha 1 chain)
- RERGL (RERG like)
- RAD51B (RAD51 paralog B)
- ZNF451 (zinc finger protein 451)
- CLPX (caseinolytic mitochondrial matrix peptidase chaperone subunit X)
- KIF18B (kinesin family member 18B)
- SDHAF3 (succinate dehydrogenase complex assembly factor 3)
- CX3CR1 (C-X3-C motif chemokine receptor 1)
- CBLL1 (Cbl proto-oncogene like 1)
- SPDEF (SAM pointed domain containing ETS transcription factor)
- ACO2 (aconitase 2)
- FSCN1 (fascin actin-bundling protein 1)
- ALG12 (ALG12 alpha-1,6-mannosyltransferase)
- NSUN5 (NOP2/Sun RNA methyltransferase 5)
- TCF20 (transcription factor 20)
- ARHGAP33 (Rho GTPase activating protein 33)
- DNAH3 (dynein axonemal heavy chain 3)
- KCNMA1 (potassium calcium-activated channel subfamily M alpha 1)
- SYNE2 (spectrin repeat containing nuclear envelope protein 2)
- IFT122 (intraflagellar transport 122)
- CCND1 (cyclin D1)
- DST (dystonin)
- COX5A (cytochrome c oxidase subunit 5A)
- HOMER2 (homer scaffold protein 2)
- ADAM28 (ADAM metallopeptidase domain 28)
- CYP2C9 (cytochrome P450 family 2 subfamily C member 9)
- ATXN7L1 (ataxin 7 like 1)
- EXOSC4 (exosome component 4)
- GREM1 (gremlin 1, DAN family BMP antagonist)
- CDKN1A (cyclin dependent kinase inhibitor 1A)
- CDKN2D (cyclin dependent kinase inhibitor 2D)
- ACTG1 (actin gamma 1)
- PDE4DIP (phosphodiesterase 4D interacting protein)
- TDRD3 (tudor domain containing 3)
- DUSP22 (dual specificity phosphatase 22)
- CTAGE11P (CTAGE family member 11, pseudogene)
- PACSIN3 (protein kinase C and casein kinase substrate in neurons 3)
- GRM4 (glutamate metabotropic receptor 4)
- HERC5 (HECT and RLD domain containing E3 ubiquitin protein ligase 5)
- ALDH1L1 (aldehyde dehydrogenase 1 family member L1)
- CAPN10 (calpain 10)
- DNMT3L (DNA methyltransferase 3 like)
- SHC1 (SHC adaptor protein 1)
- INPP5D (inositol polyphosphate-5-phosphatase D)
- APPBP2 (amyloid beta precursor protein binding protein 2)
- CD40 (CD40 molecule)
- HBB (hemoglobin subunit beta)
- HNRNPH3 (heterogeneous nuclear ribonucleoprotein H3)
- CHRNG (cholinergic receptor nicotinic gamma subunit)
- STIMATE (STIM activating enhancer)
- DCTN5 (dynactin subunit 5)
- APOE (apolipoprotein E)
- CCHCR1 (coiled-coil alpha-helical rod protein 1)
- ADO (2-aminoethanethiol dioxygenase)
- B4GALT4 (beta-1,4-galactosyltransferase 4)
- ETV2 (ETS variant transcription factor 2)
- CCDC144A (coiled-coil domain containing 144A)
- CORO1A (coronin 1A)
- ABI2 (abl interactor 2)
- DPY19L4 (dpy-19 like 4)
- CRAT (carnitine O-acetyltransferase)
- LSM14A (LSM14A mRNA processing body assembly factor)
- HEMK1 (HemK methyltransferase 1, mitochondrial release factors N(5)-glutamine)
- AK2 (adenylate kinase 2)
- ESM1 (endothelial cell specific molecule 1)
- TWF2 (twinfilin actin binding protein 2)
- EMC8 (ER membrane protein complex subunit 8)
- CRADD (CARD and death domain containing adaptor protein)
- PYCR3 (pyrroline-5-carboxylate reductase 3)
- COPZ2 (coat protein complex I subunit zeta 2)
- ZZEF1 (zinc finger ZZ-type and EF-hand domain containing 1)
- IMPDH1 (inosine monophosphate dehydrogenase 1)
- EBP (EBP cholestenol delta-isomerase)
- RELB (RELB proto-oncogene, NF-kB subunit)
- ITGAV (integrin subunit alpha V)
- FEZ2 (fasciculation and elongation protein zeta 2)
- ANKRA2 (ankyrin repeat family A member 2)
- CDS2 (CDP-diacylglycerol synthase 2)
- PLSCR3 (phospholipid scramblase 3)
- SMARCA4 (SWI/SNF related BAF chromatin remodeling complex subunit ATPase 4)
- DIO3 (iodothyronine deiodinase 3)
- DGCR11 (DiGeorge syndrome critical region gene 11)
- ECPAS (Ecm29 proteasome adaptor and scaffold)
- AICDA (activation induced cytidine deaminase)
- ENPEP (glutamyl aminopeptidase)
- KRT12 (keratin 12)

Down-regulated or lower (179):
ABCD1, ACRV1, ACTB, ACTR5, ADAM12, ADAM5, ADAMTS7, ADCY1, ADGRA2, ADGRE3, ADH5, AHCYL2, ALAD, ALOX12, ALOX12B, AMBRA1, AMD1, AMH, ANKLE2, ANKRD12, ANKRD27, ANXA3, ANXA5, AP4S1, APAF1,
APC2, APPBP2, ARAP3, ARFIP1, ARHGAP25, ARHGAP26, ARHGDIB, ARHGEF40, ARL1, ARMC8, ARMCX5, ARSB, ASB1, ASNS, ASTN1, ATG4B, ATP2B2, ATP5MJ, ATP6V1D, ATP8B4, BCAR3, BCL6, BMP15, BMPR2, BTN3A1,
C7, CACNA2D1, CALML4, CAPN3, CD47, CD84, CD86, CDC123, CDC14A, CDC16, CDC27, CDC42EP2, CDC42EP3, CDH18, CDKL5, CENPA, CES3, CETP, CHD9, CHRNA4, CLDN9, CLIC3, CNOT4, COA1, COL4A6,
COL5A1, COX5B, CPNE3, CRK, CRYAB, CYP2C9, DAXX, DCAKD, DDO, DEGS1, DLX4, DNPH1, DOT1L, DSCC1, DUSP3, EED, EFHD2, EIF3H, EIF4G1, ELMO1, ENPP1, ESR1, FAM162A, FAM215A, FBXW4P1,
FERMT2, FGF18, FGFR2, FOLH1, FRAT2, FTCD, FUBP1, FUT9, FXYD3, GABRA5, GABRG2, GAS7, GFI1B, GGTLC2, GIP, GK, GM2A, GMFB, GMPR2, GNAS, GNB3, GOLGA7, GPLD1, GPR25, GPX7,
GRK3, GTF2A1, GTPBP4, GUCA2B, GUCY1A2, H2AC6, H2AC8, HAMP, HMGCS1, HNRNPC, HROB, IL16, IL1B, IL1R1, ITGB5, JMJD6, KHDC4, KIFBP, LBR, LINC00574, LMX1B, LRRC41, LSR, MAPK13, MTA1,
MYL9, NENF, NGRN, OPLAH, OXCT1, PAICS, PIGB, PIP4K2B, PLXND1, PRUNE1, PSME2, PTPRC, RPL39L, RPN1, SATB1, SLC37A4, SMC4, STAT5B, TARBP1, TENT5A, TFDP1, TGFBR2, TIMM17B, TIPARP, TRAM2,
TXNL4B, UBE3B, WASF3, ZC2HC1C

Set: CPC006 A375 24H-atorvastatin-10.0
